Gene list: CPC017 A549 6H-jx 401-10.0
Species: Homo sapiens
Database: Enrichr library LINCS L1000 Chem Pert
Set type: genes differentially expressed after treatment with a drug or compound
Resource: https://clue.io/

Up-regulated or higher (55):
ADCY9, AKAP13, AKIRIN2-AS1, AKR1A1, ALG12, APBA1, ARIH1, ATP2A3, BAD, BAG3, BCL7C, BMP10, BRD3OS, C1orf35, CD47, CEP104, CEP76, CFAP68, CLDN15, CPN2, CUL4B, CYP1A2, CYP2W1, CYP51A1, DMWD,
EHD2, EPOR, FBXO24, G6PC2, H2BC8, HNF4A, HTR5A, IL13RA1, INF2, ING1, ITGA2B, ITGA4, ITGB1BP1, ITPR1, KCNMA1, LIG3, MLEC, MSX1, NPRL3, NTRK1, NUDT7, PMVK, PNP, PRPF18, PWP1,
REEP4, SLC14A2, ZNF839, ZNF84, ZP2

Down-regulated or lower (49):
- TRAPPC13 (trafficking protein particle complex subunit 13)
- EPS8L1 (EPS8 signaling adaptor L1)
- FNDC4 (fibronectin type III domain containing 4)
- ARFRP1 (ARF related protein 1)
- AQP1 (aquaporin 1 (Colton blood group))
- EDF1 (endothelial differentiation related factor 1)
- SLC27A3 (solute carrier family 27 member 3)
- APEH (acylaminoacyl-peptide hydrolase)
- STX1A (syntaxin 1A)
- KNOP1 (lysine rich nucleolar protein 1)
- HCG4B (HLA complex group 4B)
- STUM (stum, mechanosensory transduction mediator homolog)
- CIB2 (calcium and integrin binding family member 2)
- AP3S2 (adaptor related protein complex 3 subunit sigma 2)
- NMT1 (N-myristoyltransferase 1)
- PVR (PVR cell adhesion molecule)
- BATF (basic leucine zipper ATF-like transcription factor)
- RNH1 (ribonuclease/angiogenin inhibitor 1)
- AP1S2 (adaptor related protein complex 1 subunit sigma 2)
- ABCC3 (ATP binding cassette subfamily C member 3)
- EZH1 (enhancer of zeste 1 polycomb repressive complex 2 subunit)
- CASP10 (caspase 10)
- ACO2 (aconitase 2)
- NR2E3 (nuclear receptor subfamily 2 group E member 3)
- CD8B (CD8 subunit beta)
- CACNA1D (calcium voltage-gated channel subunit alpha1 D)
- CETN2 (centrin 2)
- ABHD5 (abhydrolase domain containing 5, lysophosphatidic acid acyltransferase)
- MAP4K5 (mitogen-activated protein kinase kinase kinase kinase 5)
- DNPH1 (2'-deoxynucleoside 5'-phosphate N-hydrolase 1)
- CLDN7 (claudin 7)
- DNTTIP2 (deoxynucleotidyltransferase terminal interacting protein 2)
- CTRB2 (chymotrypsinogen B2)
- DPY19L2P2 (DPY19L2 pseudogene 2)
- EIF1AX (eukaryotic translation initiation factor 1A X-linked)
- CACNG4 (calcium voltage-gated channel auxiliary subunit gamma 4)
- CETP (cholesteryl ester transfer protein)
- WASHC3 (WASH complex subunit 3)
- FEZ2 (fasciculation and elongation protein zeta 2)
- ARSD (arylsulfatase D)
- GAS8-AS1 (GAS8 antisense RNA 1)
- DIAPH2-AS1 (DIAPH2 antisense RNA 1)
- H3C11 (H3 clustered histone 11)
- NPR2 (natriuretic peptide receptor 2)
- ACADL (acyl-CoA dehydrogenase long chain)
- EHD1 (EH domain containing 1)
- PNOC (prepronociceptin)
- DPY19L4 (dpy-19 like 4)
- AKR1C1 (aldo-keto reductase family 1 member C1)
